Organism: Rattus norvegicus
Source: Enrichr library DrugMatrix
Set type: genes differentially expressed in rat or human cells and tissues after a compound
Resource: https://ntp.niehs.nih.gov/drugmatrix/

Up-regulated or higher (339):
Acbd6 Acp5 Acta2 Adgre5 Adora1 Aif1 Akr1b1 Aldh16a1 Anapc5 Angel2 Anpep Apoe Arap1 Arfgef1 Arhgdib Atg101 Atp1b3 Atp5f1d Atp5mc2 Atp5mc3 Atp5pb Atp6v1c1 Azi2 Bap1 Bcas2
Bcr Bloc1s2 Brd2 Bri3 Bsg Btf3 C1qb C1qc Canx Cbll1 Cc2d1b Ccdc43 Ccdc47 Ccl5 Cd36 Cd48 Cd63 Cdc42 Chd3 Chkb Cinp Clic2 Clic5 Clu Cmtm7
Cnpy3 Coa4 Coa5 Copa Copb2 Cops4 Cops9 Coro1b Cotl1 Cox5a Cox7a2l Cpa1 Crtc2 Csrp1 Cstb Ctdsp1 Ctla2a Ctsc Ctss Ctsz Cuta Cxcl10 Cxcl9 Cyb561a3 Cybc1
Cyp4f6 Degs1 Dek Dennd4b Dhrs1 Dnase1l3 Dock8 Dohh Dstn Dusp2 Eif3g Eif5 Erp29 Etnk1 Ets1 Eva1b Fads1 Fbxw11 Fcna Fermt3 Flna Fmnl1 Fnbp4 Gar1 Gda
Ghdc Git2 Gpnmb Grn Grpr Gsta2 Gstp1 Gstt1 Gstt3 H1f0 Hal Hcfc1r1 Hck Helz2 Hikeshi Hipk1 Hmox1 Hnrnpa1 Hnrnpm Hrk Hspa8 Htra1 Ibsp Id3 Idh3g
Ik Il16 Il2rg Impact Inpp5b Inpp5d Irf1 Irf5 Irf7 Itgb2 Jup Kat5 Katnbl1 Kcna2 Khk Klf4 Pnp Kmt2b Lamp1 Lamtor1 Lck Ldha Ldhb Lgals3bp LOC100910973
LOC120101643 LOC366772 LOC498277 LOC641523 LOC685020 LOC685548 Lrba Lrp1 Lsp1 Ltbp4 Ly86 Lyar Maf1 Map2k5 Marcksl1 Mbd3 Mbtps1 Med6 Mfge8 Mgst1 Mrpl17 Mrps5 Msrb1 Myh9 Myo1g
Nap1l4 Ncln Ncoa1 Ndufb8 Ndufs7 Nedd4 Nedd8 Ngdn Niban2 Nkg7 Nlgn2 Notch1 Npc2 Npm1 Nr1h3 Nubp1 Nudt21 Numa1 Nup88 Ostf1 Oxa1l Pabir1 Pan3 Pbx2 Pdia3
Pecr Pgap6 Pilrb2l2 Pklr Pkn3 Plac8 Pnpla2 Pnrc2 Pold4 Ppan Ppp1ca Ppp1cc Ppp1r18 Ppp2r1b Prcc Prdx1 Prdx4 Prex1 Prf1 Prg2 Prkag1 Prpf3 Prph Psma6 Psmb10
Psmb3 Psmb7 Psmd13 Psmd4 Ptgds Ptp4a3 Ptpn18 Ptpn7 Ptprc Pttg1ip Pycard Rai14 Rarres2 Rasa3 Rhog Ripk1 Rnf114 Rnf5 Rpl10 Rpl12 Rpl23 Rpl39 Rps15 Rps19 Rraga
Rrp7a Rsrc2 RT1-Da Rtcb S100a1 S100a9 Sae1 Sar1b Sbk1 Scamp4 Scoc Sdf2l1 Sdhb Selenop Septin2 Serp1 Serpina3m Serping1 Serpini2 Setd5 Sf3b2 Sft2d1 Slc25a3 Slc25a36 Slc37a4
Slc38a6 Slc40a1 Slc45a3 Slc48a1 Slc7a7 Smad5 Smad7 Smco4 Smpd1 Sp110 Spats2l Spcs3 Spic Srp68 Srrm2 Srsf11 Srsf5 Ssrp1 Stat1 Swi5 Sycn Syk Tagln Taldo1 Tbc1d2b
Tbca Thoc5 Tk1 Tln1 Tmbim6 Tmem141 Tmem14c Tmem176a Tmem223 Tnip1 Tpm2 Tpm4 Traf3ip3 Tram1 Trim3 Trir Trrap Tsc22d1 Tuba1b Tubb5 Tyrobp Unc93b1 Usp3 Usp5 Vamp5
Vcam1 Vipr1 Vps29 Wbp2 Yipf5 Ypel3 Ythdf3 Zc3h7a Zcchc7 Zfp36 Zfp36l2 Zfp414 Zfp868 Znrf1

Down-regulated or lower (261):
Hk1, Morc3, Haus7, Rnpc3, Cib1, Trim27, Abcf2, Casp2, Snrpel1, Cltc, Adsl, Rpl6, Gmfg, Snrpa, Ltv1, Park7, Serbp1, Tcf7, Dennd5a, Zfand6, Cblb, Dync1i2, Tacc3, Cdkn2c, Tmem263,
Zdhhc20, Alas2, Ndufa5, Scn4a, Atp5f1c, Abcb10, Atp6ap2, Use1, Racgap1, Otud4, Mxd4, Cenpt, Mta2, Lypla2, Cr1l, Msl2, Alad, Pacc1, Snx5, Usp14, Syvn1, Sfpq, Rps17, Ccl6, Xpo7,
Atp6v0b, Phb2, Ddx42, Tsc22d4, LOC120102456, Osbpl9, Mmp14, Jchain, Marcks, Fam98c, Mpst, Tpt1, Amfr, Dnajc9, Pcbp1, Ptpn11, Lsm5, Mgp, Msl1, Son, Glul, Rbm25l1, Kel, Mfn2, Bzw2,
Dnaja2, Ldhal1, Psmb4, Uba2, Ypel4, Ewsr1, Slc30a9, Glod5, Hmga2, Rpl35a, Ap1s2, Wdr1, Abi3bp, Ppm1a, HIAT1, Mier1, Pdcd2, Sertad2, Ap2m1, Ankrd13c, Smap2, Mthfd2, Cdv3l1, Pitpnm1, Snrnp27,
Tfrc, Fcgr3a, Atg16l1, RGD1564906, Cdk19, Dyrk2, Ciao2b, Atp5f1a, Rbm10, Clta, Ca2, RGD1561181, Ifrd2, Txn1, Rack1, Trappc13, Mpp1, Lyl1, Cfap20, Ddx50, Rbis, Ube2b, Mkrn1, Psme2, Cdca4,
Rps5, Jagn1, Arl8b, Calm3, Vdac3, Hspe1, Kmt2c, Qki, Tmed7, Ankmy2, Vim, Tcf4, Haus4, Sub1, Tmod1, Tprg1l, Ran, Dhrs11, Stt3b, Rps3a, Psma5, Sec11a, Ip6k1, Emb, Ubl3,
Cdc50a, Usp33, Arl5c, Cd53, Nme2, Ptpn6, Selenoh, C1qbp, Cfl1, Tmem97, Hmgb1, Brk1, Rps7-ps20, Zfx, Fcgrt, Arf4, Prr13, Psmd3, Clcn1, Nfe2, Atp2b1, Fech, Tmcc2, Fam193b, Rps8,
Med11, Ddx6, Sod1, Diaph1, Zc3h15-ps3, Vps72, Cisd1, Itpa, Fbxo7, Rbbp6, Tagln2, Mki67, G3bp2, Stmn1, Fcmr, Cdh1, Chd4, Nudc, Dusp7, Stk38, Rbbp7, Memo1, Urod, Spop, Rnase4,
Eef2, Ubr4, Papola, Ece1, Selenow, Akap17a, Tcp1, Mcm4, Pts, Rps10, Arl8a, Ndufv2, Calm2, Rpl32, Cebpd, Trappc2, Bpgm, Jmjd1c, C1h9orf40, Prdx2, Uqcrh, Nek9, Sparc, Tgoln2, Popdc2,
Mrps7, Nufip1, Smox, Ube2j2, Rpsa, Hdip1, Cdk11bl1, Eef1b2, Cd74, Hmgn1, Clns1a, Hmbs, Rbm39, Top1, Rbp1, Snw1, Hnrnpk, Ybx3, B3GNT1, Tmed9, Stap1, Cyp2u1, Tacr1, Notch2, RT1-DMb,
Krcc1, Eif3h, Cic, Psmc2, Rilpl2, Cnot10, Dhx38, Bnip3l, Vegfa, Tcp11l2, Cd37

Set: Lead (II) Acetate-600 mg/kg in Saline-Rat-Spleen-3d
